# Endocardial Illustrates Origins Semilunar GSE67786 1

Organism: Mus musculus
Source: Enrichr library RNAseq Automatic GEO Signatures Mouse
Set type: genes differentially expressed between conditions of a GEO RNA-seq study

Up-regulated or higher (250):
Nmnat2, Kit, Nfam1, Rbm46, Pla2g6, Nlrp1b, Iigp1, Ccdc110, Cd74, Adgrg6, Il1b, Ifi211, Gm15429, Jakmip2, Aif1, Sp140, Icosl, Gm28539, C1qa, Rai14, Cacna1b, Arsa, Phc2, Fgd2, Tnfrsf14,
Cd247, Unc93b1, Cyth4, Prrt4, Gm3149, Edn1, Hk2, Clec4a3, Rpl26-ps4, Cyp1b1, Pecam1, Entpd1, Itgb2, Adgre4, Oas2, Gm29718, Cma1, Piwil2, Gfra1, Abcg3, Gm12345, Gvin4, Ccdc88b, Gm3095, Pld4,
Ptprc, AI607873, Psmb8, Fus, Gm7964, Ccl2, Ptafr, Fcer1g, Gvin2, Tyrobp, Arhgap15, Ccl7, Fgr, Calb2, Tspoap1, Oasl2, Afp, Tnfrsf1b, Coro1a, Ppbp, Rab39a, Il10ra, Nckap1l, Apol9a, Glis3,
Pik3ap1, Bcl2a1d, C3ar1, Adh6-ps1, F13a1, Adgre1, Smoc2, Cpa3, Svep1, Ifih1, Elfn1, Parvb, Gm5526, Ppp1ccb, Fcgr1, Fyb1, Plac8, Csf2rb, Bank1, Ms4a6b, Hspa1a, Lcp2, Gm13712, H2-M3, Klf14,
Thbs3, Gvin1, Hck, Dock2, Treml4, Nlrc5, Mthfd1l, Uchl1, Cytip, Rapgef5, Bcl2a1b, Scel, Ccl6, Akap12, Negr1, Clec7a, Gm19087, Parp14, Heg1, Myo1f, Col5a3, Rac3, Ero1a, Spta1, Ly9,
Dlk1, Oas1a, Zcchc10, Rps12l1, Trim30c, Gm5886, Itgal, Pcdhb11, Irf9, Mapk8ip2, Lgi2, Slc40a1, Tfec, Mpeg1, Ccr2, Lpcat2, Tmem26, Scg3, Lrtm1, Col24a1, Art4, Ifi204, Naip2, Grhl3, Gvin-ps2,
Otulinl, Ctdnep1, Fscn1, Ptpn6, Wdfy4, H3c10, Kel, Cd207, Adap2, Cd14, Slc20a1, RP24-84J11.1, Camkk2, Nptx1, Themis2, Spi1, Myo1c, Peli2, Actn4, Aplp1, Kifc5b, Gm18343, Itgax, Syce1, Abcc3,
Ctss, H2-Aa, Foxred2, Cmip, Tlr7, Trf, C1qc, Gm7887, Ly6e, C1qb, Gm3667, Olr1, Fermt3, P2ry6, Flnb, Rab3il1, Bcl6b, Procr, Ramp3, Igsf6, Ctla2a, Bin2, Nrp2, Clec4a1, Fstl5,
Arhgef18, Fcgr3, Peg10, Btk, Slfn2, Pik3cd, Ccr5, Trim30a, Ikzf1, Slc2a1, Arhgap30, Mapk11, Tmem273, Alb, Msr1, Slc4a1, Gvin3, Sla, Rnf17, Vav1, Ca2, Ifi202b, Sntb2, Csf1r, Kcnj6,
Slc11a1, Tifab, Sel1l3, H3c15, Fstl4, Gpr141, Cybb, Pparg, Cthrc1, Ubqln2, Sash3, Egln3, Cyp17a1, Irgm2, Grm4, Psd4, Laptm5, Hemgn, Rims2, Thbd, Chn2, Tubb6, Polr2a, Slfn14, Siglec1

Down-regulated or lower (250):
Palm, Rabgap1l, Casq2, Lenep, Gm13237, Cep15, Bche, Cplx1, Pcdhb19, Bmp15, Rspo3, Kcnj3, Rbpj-ps3, Klhl41, Hadh, Gm2026, Gm8177, Dpt, Btn1a1, Rpl15-ps6, Wdr20rt, Ctsk, Acvr1c, Gm3248, Gpr85,
Laptm4a, Scn7a, Tinagl1, Ube2e3, Gm16125, RP24-459A4.4, Hdgfl3, Rgs3, Clec4g, Trdn, Epha4, Gm8935, Smoc1, Arhgef3, Sgcg, Pdgfra, Slc22a23, Cirbp, Mypn, 4930486L24Rik, Aqp8, Mmp28, Pilrb2, Dpp4, Myl1,
Gm32453, Bmp5, Cycs, Card19, Irf6, Mxd4, Tecrl, Gm7331, Lum, Cdc37l1, Gsg1l, Dusp2, Gm3264, Gtsf1, Gm12751, Gm10409, Nsa2, Gm15789, Polr3gl, Smpx, Ppp1r3a, Abca8a, Gm3636, Gm13081, Aox4,
Slc24a2, Mmrn2, RP23-74O12.8, Angpt1, Fgfr2, D830030K20Rik, Adamts6, Scn5a, Gm14292, Gm5874, Atp5mc2, Igfbp7, Pde1c, Fgf12, Sptssa, Mpzl2, Cnmd, F8, Spata6l, Rps7-ps3, Dll1, Fzd10, Thoc7, Sned1, Sar1b,
Gm3005, Irx5, Col13a1, Gm12663, Gm3298, Tbx5, Fgl2, Gm2237, Gm14935, Xirp2, Dsc2, Col23a1, Ak7, Cytl1, Sult1a1, Duxbl1, Gbp4, Atp5me, Plxnc1, Nipal4, Clec14a, C1s1, Bpifb9b, Aspn, Mturn,
Cped1, Pkhd1l1, Zfp264, Rassf10, Tmem258, Gm8281, Gm3002, Nlrp10, Dcaf12l1, Acot13, Zfp708, Pnoc, Tmem69, Npr3, Alox8, Gm13147, Gm21969, Gm3488, Nppa, Agt, Mal, Slc28a2, Sspn, Pxylp1, Sox10,
Exoc3l2, Nr1h5, Gm3020, Cd93, Irx2, Rd3l, Hnmt, Eif2s3x, Gm3164, Zfp934, Sh2d4b, Adh1, Slitrk6, Glcci1, Plvap, Gm3468, Atp5mg, Ppp1r14c, Zfp273, Slitrk4, Irx6, Acyp2, Aldh1a7, Sap18, Enpp2,
Gm6645, H2bc3, Sh3bgrl, Gm5456, Ecm2, Oprk1, Ackr4, Inpp4b, Lingo2, Gpc5, Nrap, Plac9, Lmntd1, Gimap5, Kctd16, Spryd7, Col26a1, Nudt6, Arrdc4, Habp2, Vipr1, Gm28042, Yae1d1, Csgalnact1, Plppr5,
Erh, Sap30, Anxa11, 6030498E09Rik, Trpc6, Acap1, Ppp1r36, Myl4, Slc26a10, Plb1, Fam167b, Gm2244, Rps12-ps3, Btn2a2, Nsg1, Arhgap28, Gm9923, Itgb1bp2, Ofd1, Vsnl1, Chmp6, Rps6ka2, Vamp7, Cfh, Prss35,
Gng5, Reep5, Amd2, Fbxw10, Gvin-ps4, Efna1, Btnl12, Ankrd33b, Plpp6, Calca, Brinp3, Scube2, Gm3512, Heph, Eid2, Irx3, Shisa2, S2bpcox16, Hmgcs2, Cd5, Pbdc1, Bmx, Bace2, Ca3, Gprin3

Study: GSE67786
